Gene set: invasive lobular carcinoma DOID-3457 human GSE5764 sample 625
Species: Homo sapiens
Database: Enrichr library Disease Perturbations from GEO
Study: GSE5764
Set type: genes differentially expressed in disease samples or models against controls
Resource: http://www.ncbi.nlm.nih.gov/geo/

Up-regulated or higher (287):
ABCD3, ABCF1, ABHD17C, ADAMTS15, AEBP1, AGO3, AIFM1, ALG8, ANKRD20A9P, ANKRD30A, ANXA2, ANXA2P2, ASPN, ATG3, ATP5MC3, ATRAID, B2M, BGN, BIRC2, BMPR1B, C1S, C4A, CAPN2, CCDC3, CCN2,
CCT3, CD83, CFB, CLEC3A, CLNS1A, CMSS1, COL10A1, COL11A1, COL12A1, COL16A1, COL1A1, COL1A2, COL3A1, COL4A2, COL5A1, COL5A2, COL6A3, COMP, COPS2, COPS5, COX6B1, COX6C, COX7C, CPA3, CREG1,
CRIP1, CTHRC1, CTSD, CTSH, CTSK, CXCL10, CXXC1, CYAT1, CYP2B6, CYP4Z1, CYP4Z2P, CYTOR, DCAF6, DCPH1, DDB2, DDIT4, DDX39A, DPAGT1, DPCD, DTX2P1-UPK3BP1-PMS2P11, EBNA1BP2, EFNA1, EIF2B1, EIF3G, ELK3,
EMC2, ENC1, ENPP2, ERH, ETF1, EVL, FABP5, FAM162A, FAM220A, FBN1, FHOD1, FN1, FNDC1, FOCAD, FSAF1, FSTL1, FTH1, FTH1P5, G0S2, GALNT6, GAPDH, GGCT, GLRX, GPAA1, GPRC5A,
GRB14, GSTM3, GTF3A, H1-0, H2AC19, H2AC6, HADHB, HBA1, HERC2P9, HK1, HLA-A, HLA-B, HLA-C, HLA-DPA1, HLA-DRB1, HLA-DRB5, HLA-F, HLA-G, HLA-J, HNRNPF, HSPA1A, HSPA1B, HSPA8, HTRA1, IARS2,
IFI27, IFI30, IFI44, IFIT1, IFITM2, IFITM3, IGFBP7, IGHG2, IMPA1, ITGAV, JCHAIN, KCTD12, KPNA2, LAMB1, LAMC1, LAMP5, LARP1, LDHA, LMO2, LOC100505614, LOC100507025, LOC100509635, LOC440434, LOC728825, LOXL1,
LRATD2, LRRC15, LUM, LYZ, MAL2, MALAT1, MCM3, ME3, MICU1, MIR22HG, MORF4L2, MRPL13, MRPL15, MRPL53, MRPS21, MRPS30, MTERF2, MUC1, MXRA5, MYD88, NAT1, NDUFA12, NDUFC2, NDUFS6, NEAT1,
NHP2, NID2, NME1-NME2, NMI, NOP10, OLA1, OSTC, PAM, PARP1, PARP12, PCNA, PDGFRB, PDZD11, PFDN2, PFN1, PGGHG, PIM3, PKD1P1, PLAAT4, PNRC2, POLB, POMP, POSTN, PPIB, PPT1,
PRRX1, PSMA4, PSMC1, PSMD14, PSME2, PTENP1, PTRH2, PXDN, RAB31, RAN, RARS1, RASSF10, RFC4, RFTN1, RPL26L1, RPL35, RPS20, RPS5, RRAGA, RRS1, RUSC1, S100A10, S100A6, SAT2, SCGB1D2,
SCGB2A2, SCUBE2, SEC11A, SEC31A, SELENOS, SELENOT, SELENOW, SERF2, SERPINF1, SERPINH1, SFRP2, SH3BGRL, SHTN1, SLC46A3, SLTM, SMG1P3, SNRNP70, SPA17, SPARC, SPARCL1, SPATA20, SPON2, SPP1, SPPL2A, SPTSSA,
SRP14, SRP68, STT3A, STUB1, SULF2, SULT1A4, SURF1, SYNE3, TAF7, TAGLN2, TALDO1, TATDN1, TCEAL1, TCIRG1, TFAP2B, TGFBI, THBS2, THBS4, TIMM8B, TIMP1, TIMP2, TIMP4, TM2D2, TMEM119, TMSB4X,
TOMM5, TPD52L1, TRPS1, TSTD1, UBA2, VCAN, VDAC2, VDAC3, VIM, VTCN1, VWF, ZNF623

Down-regulated or lower (313):
ACADVL ACTA2 ACTN1 ADH5 AGR2 AHSA1 ALDH2 ALDOA AMIGO2 AMT ANKRD36B ANXA1 ANXA3 ANXA6 APEX1 APLP2 APOD ARMCX1 ARMCX6 ASAH1 ATF4 ATG14 ATP5F1B ATP5F1C ATP6AP1
AZGP1 BAG6 BAMBI BCAP31 BEX1 BEX3 BZW2 CA2 CARMN CCT4 CD24 CDC16 CDH1 CDIPT CES1 CETN2 CHCHD2 CHMP2A CLIC6 CLU CNN1 COMMD1 COX4I1 COX7A2 COXFA4L3
CRNDE CRYZ CSRP1 CSRP2 CXCL14 CYB5R2 CYP4X1 DDR1 DENND2B DHRS3 DSP DST DUSP1 DYNLT1 ECH1 ECHDC2 ECRG4 EEF1A1 EEF1B2 EEF1G EEF2 EFHD1 EIF1 EIF3E EIF3L
ELF5 ELOB ELOVL5 EPCAM ERRFI1 ETFB F8A1 FANCL FAR2P2 FAU FBL FDFT1 FTO FUCA2 GABRP GCSHP5 GLO1 GMNN GNAS GPI GRAMD2B GTF2IP1 GUK1 H2AJ H3P6
HAT1 HAUS1 HDAC1 HEBP2 HIGD1A HINT1 HMGN1 HMGN3 HNRNPA1 HSBP1 HSD17B10 HSP90AA1 HSPA2 IDNK IER2 IGFBP6 IL17RB INHBB KARS1 KIT KLHDC2 KRT14 KRT15 KRT17 KRT18
KRT5 LAMB3 LDHB LEP LINC00537 LOC100131564 LOC100286909 LOC100507625 LRBA LTF MAGED1 MAGED2 MATN2 MB MCCC1 MEPCE MGLL MGP MIMS2 MLPH MMP7 MRFAP1 MSRB1 MT-CO2 MT-ND3
MT1E MT1X MT2A MTHFD1 MUCL1 MXRA7 MYBPC1 MYL9 MYLK MYOF NACA NBPF20 NDUFA1 NDUFS3 NIT2 NNMT NPY1R NUPR1 OXTR PABPC1 PABPC3 PAPSS1 PDHA1 PDLIM1 PDRG1
PDZK1 PERP PGM1 PHF13 PI15 PIGR PIP PLAT PLK2 PMS2P9 POLR2J POLR3E POP5 POTEM PRDX1 PRDX6 PRNP PROM1 PRPF6 PRPF8 PSMB3 PSMB4 PSMB5 PSMB6 PSMC5
PSMG2 PTMA PTMAP5 QARS RAB1A RAB5IF RAB8A RACK1 RGS2 RING1 RND3 RNF113A RPL10A RPL13 RPL13A RPL14 RPL15 RPL18 RPL19 RPL24 RPL27 RPL3 RPL32 RPL34 RPL36AL
RPL39 RPL41 RPL6 RPL7A RPL8 RPL9 RPLP0 RPLP0P6 RPP25L RPS11 RPS12 RPS14P3 RPS15 RPS18 RPS19 RPS2 RPS23 RPS3 RPS3A RPS4X RPS6 RPS7 RPS8 S100P SAA2
SARAF SCGB3A1 SDC4 SEM1 SEPHS2 SERPINA1 SERPINA6 SERPING1 SFRP1 SGK3 SHISA2 SLC38A2 SLC39A6 SLC9A6 SNHG1 SNRNP25 SOD1 SRRT SRSF6 ST13 STC2 STOML2 SYNM TACSTD2 TAGLN
TARBP1 TBC1D4 TERF2IP TFF1 TFF3 TFPI2 TM4SF1 TMA7 TMBIM6 TMC4 TMEM60 TMEM98 TMSB10 TNFSF10 TOMM7 TPBG TPD52L2 TPRG1L TRIM28 TSPAN13 TUBA1A TXNIP UBB UBC UBE2E1
UBE2E3 UFC1 UQCRFS1 VAMP8 WDR45 WIF1 XBP1 XIST YBX3 YWHAQ ZBTB16 ZNF232 ZNG1F
